Set: FGFR1 MUTANT HUMAN GSE15811 SAMPLE 1872
Species: Homo sapiens
Database: KEA3, kinase perturbations GEO library
Content: genes that change after a single kinase is perturbed (GEO study)

Genes (328):
ABTB3, ACSF2, ACY3, ACYP2, ADA, ADA2, ADRB2, AGO4, AHRR, AHSP, ALDH1A1, ALDH2, ALDH6A1, ALDH7A1, ANXA5, AOAH, APBB1IP, ARL4C, ARMCX1, ASAP2, ATG16L2, ATL1, ATP8B4, AZU1, B3GNT7,
B4GALT6, BAALC, BAMBI, BASP1, BCL11A, BEND5, BEX2, BLNK, BMF, BRIP1, BTLA, C1QTNF4, C5, C9orf43, CACNA2D3, CAPG, CARD16, CASP1, CAT, CCNG2, CCR2, CCR5, CD180, CD1A, CD1C,
CD1E, CD2, CD200, CD302, CD34, CD37, CD74, CD96, CD99, CFAP119, CFD, CFP, CHRDL1, CLEC4A, CLGN, CNRIP1, COL24A1, CPNE2, CPVL, CPXM1, CRIP1, CRISPLD1, CRYBG1, CRYL1, CSF3R,
CSRP2, CTHRC1, CTSG, CTSO, CX3CR1, CXCR4, CYBRD1, CYRIA, CYSLTR1, CYTL1, CYYR1, DAPP1, DCANP1, DEPTOR, DHTKD1, DISC1, DKFZP586I1420, DLK1, DPEP2, DSG2, DTX4, DUSP4, ELANE, ENHO, ERG,
EVI2B, FAM169A, FAM228B, FBLN2, FCGRT, FES, FGL2, FLT3, FNBP1, FOS, FRAT1, FZD2, GABARAPL3, GALNT12, GAPT, GAS2L3, GASK1B, GEM, GIMAP2, GIMAP7, GKAP1, GLIPR1, GLYR1, GPR146, GPR18,
GPR183, GPR34, GRN, GSTM2, GSTP1, GUCY1A1, HCK, HEMGN, HLA-DMA, HLA-DMB, HLA-DPA1, HLA-DQA1, HLA-DQB1, HLA-DRA, HLA-DRB1, HLA-DRB3, HLA-DRB5, HOXA5, HOXA7, HOXA9, HSD17B11, HTR1F, ICAM3, IDH2, IDNK,
IFI16, IGF1, IGFBP7, IGLL1, IGLL3P, IGSF6, IL13RA1, IL18, IL6R, IMPA2, IPCEF1, IRF5, IRF8, ITGA4, ITGA6, ITGAL, ITGB7, ITM2A, ITM2C, JAML, JCHAIN, JUP, KBTBD11, KCNE5, KIT,
KLHL24, LINC00537, LINC00926, LOC100133583, LOC100505481, LOC100505501, LOC100505976, LOC100506076, LOC100506966, LOC100509635, LOC100510495, LOC729088, LRMDA, LRRC37B, LRRK2, LSP1, LTC4S, LY75, MAN2B1, MANBA, MAP2K6, MAP4K1, MAP7, MARCHF1, MARCKS,
MED13L, MGLL, MICAL1, MN1, MPEG1, MPND, MPZL2, MROCKI, MS4A6A, MS4A7, MYO18A, MYO1G, NAPSB, NCALD, NCKAP1L, NEURL1B, NOG, NPC2, NREP, NYNRIN, OLR1, P2RY10, P2RY8, PALLD, PAN3-AS1,
PAQR8, PARP8, PDCD4, PDCD4-AS1, PECAM1, PELI2, PKIA, PKIB, PLAC8, PLBD1, PLD4, PLEK, PLEKHO1, PLXDC2, PLXNC1, PNRC1, PPP1R3E, PRAM1, PREX1, PROM1, PRTN3, PTGER4, PTPRCAP, PYCARD, QPCT,
RAB7B, RABAC1, RAP1A, RAP1GAP2, RASA4, RBKS, RCSD1, RGS2, RHOBTB1, RIPOR2, RNASE3, RNASE6, RNF125, RUFY3, S100A12, SAMHD1, SATB1, SCHIP1, SCN4B, SELL, SEPTIN6, SERPINB10, SERPINF1, SH3BGRL, SH3BP4,
SHANK3, SIGLEC5, SIRPB2, SLA, SLAMF7, SLC46A3, SMIM14, SMIM24, SNN, SORL1, SOX4, SPIB, SPINK2, SPNS3, SULF2, SYCE2, SYTL1, TASL, TBC1D8, TIFAB, TIMP2, TLR10, TLR8, TMEM71, TMSB15A,
TNFSF13B, TNFSF4, TNNI2, TRAPPC6A, TRIM22, TRIM73, TSPOAP1, TYROBP, UBA7, UBTD2, USP9Y, VPREB1, YPEL1, YPEL3, YPEL5, ZBED3, ZBED5-AS1, ZBTB8A, ZC3H12D, ZFP30, ZFP36L2, ZNF137P, ZNF217, ZNF253, ZNF257,
ZNF439, ZNF521, ZNF738
